Organism: Homo sapiens
Source: Harmonizome dataset CM4AI KOLF21J CRISPRi Gene Perturbation Atlas
Set type: gene perturbation
Association: gene-gene perturbation associations by differential expression of gene A following perturbation of gene B
Measurement: gene expression by RNA-seq

Increased expression (276):
LRRC75A, ABRACL, HNRNPH1, MSN, NOP10, NDUFB11, IER3IP1, NIFK, PFN1, SRSF10, SELENOF, HMGN3, TXNDC12, RPL17, INPP5F, FABP5, ZNF593, HEBP1, LSM5, SORD, NDUFA7, SCOC, DDB1, RAB5IF, RALA,
NPM1, TMEM256, RPS24, RPLP1, MIF, CIAO2B, SPART, ZDHHC3, PPP4C, LARP1B, C1orf35, RNF181, KLHL7, RPS23, EIF3E, MLEC, TP53, BAIAP2L1, LSM2, GADD45GIP1, RMI2, VPS13A, MLF1, ACTB, DDOST,
PSMA3, GAPDH, PFDN5, PTGES3, RPL7A, MYH10, RPL19, NHEJ1, LARS2, RNF5, PSMG3, VWDE, BTBD2, ZNF721, RPS15A, TRIP13, TMBIM4, TECR, RNF111, MAML2, PSMC5, PTMA, HMGN1, RPL8, TEAD1,
UBE2S, SIVA1, CYRIB, CKS2, RPL36A, CMBL, DNAAF2, NDUFB6, NDUFB9, SQSTM1, ARHGEF7, COA6, RALGAPA2, RPL41, HDHD5, RNF114, CALM2, S100A6, MFF, TAF1B, MCCC2, SLBP, TTC4, LDAF1, CNN3,
CHMP5, CCN1, HAUS2, ZBTB39, WDR1, ZNF2, RREB1, MRPL44, CCDC6, RPL23, SSNA1, TEX10, ACTR10, C2orf68, DENND1B, RPS26, FASTKD1, PGK1, PNPLA8, SOCS1, MAP3K10, HMOX1, ST3GAL3, GLRX3, ZNF846,
FZD5, CUL1, SUN1, HNRNPH2, XPO5, MALSU1, NHP2, EIF2B3, SLC6A6, FGD1, DDX46, CNP, TMEM106C, PUS1, CDC42SE1, FAR1, ARL6IP5, PEX2, TOMM5, MRPS2, ARF1, BUD23, RPL23A, PRDX1, FTL,
RPL12, EIF4E, CDC42, EEF1A1, EMC6, AP3B1, NGRN, CUTA, KIAA1143, CENPW, CSNK2B, KDELR2, FAAP20, OTUD5, COX17, TGS1, POLR1F, SELENOI, SLTM, RPS8, TBPL1, RPS14, NME1, TMEM258, POLR2J,
MSMO1, NDUFS6, H3-3B, ECHS1, JAK1, TOR1AIP2, TNFRSF10B, ELAVL1, YWHAQ, RPL9, RPL30, RPL10, NDUFAB1, ZFP36L1, DDX18, SRM, ZNF626, DNAJC7, RPL26, UBE2I, ELOB, TXNL1, VDAC1, GNG5, COX7A2,
H3-3A, RPS3A, COA4, TPI1, RPS13, RPS19, COX6A1, BTF3, FDPS, FAM177A1, DHX29, MID1IP1, NUS1, MEST, RRP15, PCBD2, RPS27A, SAR1A, CLINT1, RPL5, CRIPTO, RPS4X, MCM4, PIGP, NDC80,
RPL21, PKN2, COPS5, ZUP1, FBXO5, FSD1, MCRIP1, PPP6C, NDUFA9, SLC23A2, TMEM70, NRBF2, SMIM11, WASF1, RASD1, U2AF2, PRICKLE1, PRP4K, ZNF431, GID4, HMGXB4, ADAMTS7, CDH1, IPO8, ISG20L2,
ENPP5, RPL10A, TIMM9, ZNF480, MRPL4, EFR3B, ANAPC10, PNP, GSTZ1, RB1, MBD2, PSMD6, NSA2, RWDD1, AHCYL1, MED19, GPX4, STOML2, TOMM6, SPPL3, MLF2, PLPP2, DTYMK, LUC7L2, MDN1,
EIF5A

Decreased expression (239):
RBMX, PHACTR2, AKAP13, PCNX1, TBL1XR1, SUGT1, JADE1, IQGAP2, CRACD, AGAP1, CENPP, ELF2, LSM10, VCP, NRG3, USP34, TTL, NCKAP1, MYO9A, ARHGAP32, ZC4H2, MIS18BP1, UBXN7, CAMK1D, TJP1,
QTMAN, TRERF1, ZRANB3, PKM, NSMCE2, RBM33, ST6GAL1, PPM1E, PHLDB2, PSMC6, CHD4, ARPC5, CSNK1E, BRAF, ALG13, DCAF17, CDCA7L, FRMD5, CHLSN, TNPO1, SRFBP1, MRPL22, ARIH2, PARL, RRAGA,
FNTA, ATP6V1C2, SLX9, CHRM3, MOB4, DTL, PPM1B, VPS8, MORC2, RAB3B, CNOT10, TUFM, RNF13, ZNF711, SSH2, UQCRC2, E2F5, IFT88, ATP1B1, CCSER2, CUL4B, FNIP1, GTF3C1, METAP1, GON4L,
MRPS27, SPATS2, PGRMC1, APP, LSM14A, DSG2, RORA, KIF22, TDRD3, ME1, RYR1, MED13L, AKT3, CHD1, RTCB, MCPH1, TCAF1, CTTN, TMEM160, SHPRH, CEBPZ, PFKP, ATAD5, RASA2, MAN1A1,
SWAP70, ZNF333, TSR1, UBE4B, TTC23, DYNC1I2, HAPSTR1, RAPGEF2, SLC38A2, FANCG, STEEP1, SPRY1, THOC2, PLEKHA1, ANKRD36, LSS, EXOSC1, NOC2L, POGK, GSN, GLS, CYYR1, PRC1, UQCC1, SF3A2,
AKIRIN1, SDK1, ACBD6, PCDH11X, NAA15, BTF3L4, PSMD7, SUGP2, IMPDH2, UBE2E3, FAM169A, PTPMT1, LIN52, PET100, SALL2, PTPRF, KPNA6, EIF4EBP1, KIAA1217, CSMD2, ASCC3, ULK4, SPIDR, ECPAS, VPS4A,
CPNE3, KIF1A, ADNP, ZC3H13, TXNRD1, CCDC138, HDGFL2, DYNLL2, GRTP1, HDAC4, USP6NL, NOLC1, PRPF38B, C12orf75, AHCYL2, NF1, CENPH, YWHAH, KPNA1, PRKD1, BDP1, ZNF652, EXOSC2, TMX2, CCDC91,
MAD2L1, TIAL1, CEP20, TMTC2, TRIP12, NPTN, SLC1A3, MRPL10, SLC7A1, MTPN, RIPOR2, SPINT1, TRIO, MAP2K4, TENM1, NEMF, NDUFS8, TRAP1, PSENEN, POLE4, POLE2, POFUT1, MECP2, AP3D1, CFDP1,
ROBO1, NHSL2, CLMP, ARIH1, GLDC, AGPAT5, SCAI, HK1, LRRTM4, ATXN10, EIF5B, CADM2, RAF1, CCDC85C, TASOR2, PSMC2, RAB11A, ZNF827, SIPA1L1, ADAM22, SLMAP, TMTC3, ATP11A, SLAIN2, TMEM135,
SMAD5, MCM10, SMURF2, DHX34, BUD31, MOB1B, FGF2, CMTM4, KHDRBS2, CHD8, ROCK1, KCTD8, GMDS, PPM1H

Set: STIL
SCL/TAL1 interrupting locus. This gene encodes a cytoplasmic protein implicated in regulation of the mitotic spindle checkpoint, a regulatory pathway that monitors chromosome segregation during cell division to ensure the proper distribution of chromosomes to daughter cells. The protein is phosphorylated in mitosis and in response to activation of the spindle checkpoint, and disappears when cells transition to G1 phase. It interacts with a mitotic regulator, and its expression is required to efficiently activate the spindle checkpoint. It is proposed to regulate Cdc2 kinase activity during spindle checkpoint arrest. Chromosomal deletions that fuse this gene and the adjacent locus commonly occur in T cell leukemias, and are thought to arise through illegitimate V-(D)-J recombination events. Multiple transcript variants encoding different isoforms have been found for this gene. [provided by RefSeq, Jul 2008] (NCBI Entrez Gene Database, 6491)
